Organism: Homo sapiens
Source: Enrichr library RummaGEO DrugPerturbations 2025
Set type: genes differentially expressed after treatment with a drug or compound
Resource: https://rummageo.com/

Up-regulated or higher (472):
AP2A2, NOX5, PLCH2, TRIM14, MAGED2, SLC44A4, ARMH1, SLC15A1, ASAP3, RRBP1, RSPO2, SESTD1, PCBP3, FAM174B, FLRT3, SDR16C5, ACAA1, NR3C1, MICOS10-NBL1, ZZEF1, OR2A7, CNTNAP2, HSH2D, RUNX1, ACSF2,
STX1B, SNTG2, ALDH1A3, UMOD, ZNF821, ACOX3, AACS, NEUROG2, WDR55, BTC, THEMIS2, PDGFC, BCL2L1, NBPF10, CPNE4, WFDC2, FBXL16, ATP12A, SDR42E1, IRF2, S100P, DAPK1, BAZ2A, ABHD12, SRC,
PTPRM, ZBTB18, CBFA2T3, AGTPBP1, SEPTIN6, NDRG4, HIPK2, DNAH11, CAMKK2, ZNF66, MCCC2, CPSF7, SCGB1A1, TES, CCDC146, ANO1, PTH2R, GSTM3, ZFAT, TFPI2, ZNG1E, ACSL1, ITGAL, SLC4A11, FAH,
MEGF10, TRIB1, PTPRN2, CMTM4, HOXB6, GUCY2D, USP54, EPN2, KIF26B, TIFA, GALNT6, ACSM2B, ZNF704, DHFR2, AHNAK, TMTC2, SUOX, CHAD, SMAP2, KLHL5, MALT1, GOLGA2, GPCPD1, SGPL1, IQCE,
EMX1, LMO7, FZD4, GAA, SMPDL3A, STAT3, CREB3L1, DOCK11, PARP9, SLC16A6, PTPRT, EPOP, MYO1E, MYO5A, CTSE, ETHE1, MTARC1, ALDH4A1, NFE2L1, BDH1, ITGA6, B4GALNT3, YIPF1, GCSAM, LRIG3,
ICA1, ALPK3, RASGEF1A, MBOAT1, PRKAA2, MTSS1, NPTXR, TRIL, BPHL, APBA1, GP2, PRR15L, TGFA, CCL22, TINCR, STEAP3, MPZ, KCNS3, CMTM3, PLAT, ROBO3, ACSM5, TBC1D2, TRIM6-TRIM34, CXCL13,
TMC5, KLHDC9, DCTD, C2orf72, VSIG10L2, NEURL1, DNAJC1, SLC13A3, GLUL, CPNE2, POT1, ZNF256, KDM4B, CNN2, HOXC11, DIO2, DEAF1, SLC25A18, CREB3L4, PNLIPRP3, FYB1, OTULINL, ASL, SMIM34, KRT80,
DCSTAMP, H2AC4, SLC44A2, PRNP, CEL, MTARC2, HMGCS2, IGFL2, RALGAPA2, CTNNBIP1, STAT5A, SMURF1, ASRGL1, APOD, SASH1, UCP2, CPQ, DUSP6, BPNT1, ARMC12, OTP, NRBP1, RAB11FIP1, PPP3CA, GPRC5C,
CLSTN1, DOCK6, CLCNKA, ABHD11, FGFR2, DTX2, COL4A4, C1orf116, SDCBP, BCL6, POLR3E, ZFYVE19, CCND1, USP40, ANO5, PDZK1IP1, DTX4, ST6GALNAC1, ENTPD5, MAPK8IP1, ELAPOR1, ZNF675, TMEM62, ANKRD62, SIDT2,
DIRAS2, MNMIP1, ARHGAP26, VWF, ITPKC, DEPTOR, DBH, FARP1, VWA5A, ERBB2, CYP4F12, SLC22A5, PEMT, TAFA5, CCDC136, DUSP3, SKAP1, ALCAM, RUNX3, SLC38A1, SLC5A6, TACR1, RUNDC1, KCNJ11, TSKU,
SIK3, SLC4A8, CIAO3, P2RX4, DENND3, NECTIN2, PHF8, PRG2, FBLN2, EBF4, PCTP, TUBB2A, TCIM, SHISA4, NBPF19, CRYL1, GINS2, MPHOSPH6, GLRA3, GANC, SOD3, SERHL2, ENPP3, HSD11B2, SLITRK4,
GASK1B, ZNF275, SLC43A3, SDK2, SLC25A20, ELOVL5, SUN1, NUDT17, GNMT, CD9, OR8G5, ALDH5A1, C3orf52, SCYL1, MAOA, EMP1, PXDC1, A2ML1, ZNF618, LYPD3, SLC39A8, ST6GALNAC6, GGT7, HERC6, CRY2,
PARD3B, ADCY2, HGD, CST9, GNA15, SCD, ACP4, SEC14L2, ABCA1, WASF1, ZNF878, MBTPS1, CEP112, PCSK7, SLC15A5, DNHD1, CYP4F8, DBNL, ATP10A, RREB1, GPRC5A, ERBB3, TKTL2, H1-2, ACSS2,
RANBP3L, CABYR, SDC1, KCND3, NIBAN1, VSIG10L, ZCCHC17, GSTM1, GRB7, BAIAP3, SPDYE18, ACACA, HECTD3, ARFGEF3, PCDH7, AQP3, LDHD, ZNF486, TOM1L2, COL6A2, SNX3, CRYBG1, TRPV6, EPS8L1, RBMS2,
CDCA7L, WWC3, CRAT, BANK1, HLA-B, PLEKHG4, KIF16B, TACSTD2, MPND, ATOH7, LARGE2, RBM47, SFXN5, C11orf52, ZNF440, PRAG1, MAB21L4, AZGP1, TXNRD3, SORD, ATP6V0A4, MAP6, TGM3, AKR7A3, MAN1B1,
MYO18A, PLA2G2A, IQGAP2, PARP12, SRCIN1, FRMD8, INSR, ZNF737, RGS7, AFF3, PEG10, ARHGEF28, PPM1K, NEK6, ICA1L, PDE7A, GORASP1, LAMA4, FBLIM1, NAMPT, FASN, RAB32, GPD1, EIF2AK4, PRR15,
GLRB, TMEM229B, EXOSC10, ALOX5, PLA2G4F, H4C15, RET, HERC3, MOGAT2, ITPRID2, DIRAS1, CAPN13, PITPNC1, WNK2, NAAA, THBS1, PLEKHD1, ITIH6, FAM169A, APBB2, DYNLL2, MARVELD3, RBM19, FBXW10B, GSTM4,
EDARADD, RDH13, MEAK7, GPR37, SLC25A4, KLK1, FIG4, NRXN3, RERE, FLNC, CFH, ZNF726, APBA2, CLDN8, RBPMS2, SDSL, TTC39C, RILPL2, FKBP5, ZNF367, MUCL1, NINL, ARID5B, HOPX, SPECC1,
CCDC71L, ARX, ARHGEF37, CHST12, PXDN, CEBPD, MLYCD, LINC02798, TM4SF19, DBI, SREBF1, PI4K2A, LIMD2, LITAF, MEI4, FSCN1, NTAN1, ZNF69, PARM1, TMEM150C, DMAP1, PCDHGA5

Down-regulated or lower (467):
TPST2 AIG1 ARL4A CTNND2 DCUN1D2 PLA2G12A HLA-DMA ZKSCAN8 SERTAD4 HOXB13 METTL4 MYH10 SLC35B4 ADAMTS15 KLHL13 CYFIP2 ERP44 PDE3B PIAS2 PLEKHG4B CAMK1D RPRM BLM IFT56 EXO1
C17orf58 PITRM1 MYCBP2 ELOVL6 TMPRSS3 TRABD2A MRPS33 ADORA2B SLC16A9 PRKD2 DEFB1 TXLNB TIGD2 AMMECR1L MROH2A TIPE3 GZF1 WNT11 CLU IGFBP3 C9orf85 SGCB SLC9A7 CEP78 TRIM59
DLGAP1 FKBP7 RAI1 TGIF2 TNFAIP2 RASSF10 AK6 MXRA5 SFMBT2 MAP3K4 EGFR MYO1B FAM111B KMO C5orf34 ANP32E SEMA4C NES BRF2 ATG12 WDR89 THBS3 ELOA ZRSR2 ZBED4
ARHGAP24 MEX3A RMDN1 RBPMS TMEM106C MAP3K20 TMEM164 ARMC9 CRABP1 ELF5 CKS2 FAM217B ANKEF1 GABRP ORC3 UGT8 GREP1 DAPK2 HSPB2 SFT2D2 PLAAT1 KLHL3 PELI1 GZMB PGAP1
PDE4B TRIM32 KIAA1958 HSD17B6 PEAK1 BPIFB1 CERT1 MOCOS PABIR2 PKP2 BAG2 CTSF RNF2 PRPF18 SEC22A CNOT4 FAM220A UNC5C ADAM19 TRAK2 TENT5A GPC5 POLR3G ERRFI1 ARID5A
CHSY1 IKBIP SLC16A2 NOD2 ZNF197 CITED2 ITGA5 TRA2B ADIPOQ PRR3 SPRING1 KCTD8 RAD54B ZNRF2 CABP4 GJC2 TSPAN1 PAICS SNAP25 CDH15 ANXA6 RAB15 SLC12A6 PID1 KCNC4
CSRP2 RHEB AHSA1 DOK1 MTMR11 ADO INSIG2 PCP4L1 PITX2 VTCN1 KALRN CTSC RPF2 GOLIM4 TADA2A UTP6 POLR1E LRATD1 CYP4Z1 MRPS6 PIP4P2 FOXD4L4 PARP8 AK8 TBL2
HLA-DQB2 TMEM39A PRCP PCED1B STMN1 EXOC3L4 CENPQ TMEM267 KIF18A CLEC3A SENP1 SACK1B TAF4B TFAP2C SPIN4 UBE3D CYP4X1 MSL2 MCOLN3 LOXHD1 TGFBR1 HOMER1 TYW2 EFNB2 NIPAL3
SMAD7 BMPR1B FRMD4A OAZ3 PDLIM5 EDN2 STIP1 OVCH1 CKAP2L CPB1 CRISP3 LGALSL ZKSCAN7 LRRN1 INVS NEO1 TNFAIP8 CCDC89 DERL1 PHLDA1 KANSL1 BMS1 FASTKD5 QSOX2 RPL22
RPS24 STC2 MOCS2 AGPAT5 NYNRIN CAMK2N1 BMF PECR ATP11A SKIDA1 SYNE3 CRKL PDSS1 GPATCH2 CST1 BCL2 ARK2C B4GALT5 NPRL3 PTRH2 COX6C RAB33B PDGFD PRDX5 E2F7
UBE4B ITGB1 PIP4K2A ID2 DYNC1LI1 DBNDD2 HLA-DRB5 CNIH4 CIMIP2C EFNB3 ADGRG6 RAB38 MGST3 ZNF185 GLI3 NFATC4 GAS2L3 ING3 TDRKH ALG2 ERVMER34-1 INPP5J KCTD6 NAV1 CDK6
MTURN PLBD1 PLCD4 NTPCR SUSD4 RASA3 TBL1X TNFRSF11A JAG1 RBM15 PHACTR1 PFKM AGTR1 CSTF2T GRIK3 CPNE3 MBNL2 ANGPTL4 HDDC2 POLR2D EEIG2 CEP97 LOXL3 FUCA1 SMIM11
AOC1 NAV2 CRISP2 EXOSC2 GNPDA2 EVA1A CYP4V2 LZTS3 HUNK KIAA1586 MAP3K5 THRB OLFML2A MMD CNNM4 SYNPO B3GALNT1 FAM178B KCTD11 UST UTP14A HELLS SELENBP1 PTGFRN MTPAP
SLC1A2 JDP2 MXI1 CSTF1 RALA RBFOX2 APOL3 RNF144A ASNS DDIAS HADHB FERRY3 BEND3 LHFPL2 ZCCHC3 TMTC1 UTP23 MEPCE ZBTB5 HYLS1 STON1 FBXO17 SH3BP5 PRXL2A IL18
NCAM2 EFNA5 EFEMP1 OTUD6B TPRX1 BLMH ESYT2 FAM13A MMP16 MTCL1 CLTCL1 EPB41 ZMAT3 SOAT2 YEATS2 PODXL PCDHB11 CHST10 OXCT1 APMAP NTN4 DSCC1 ENDOU LPCAT2 SLC38A3
STS UXS1 MGP ID3 SELL NFE2L3 TWNK RBMX CCNB1IP1 SLC27A2 WWOX DENND5A MGME1 OSBPL6 TLE4 HADHA ZNF175 ANXA9 RASL11B SMAD6 IFNGR2 TLR9 GPRIN3 DNA2 AP3S1
HSPA8 FXYD6-FXYD2 TDRP ACACB CDK2AP1 DCLK1 RCN1 LMO4 EPAS1 ZBTB9 RNF145 PER3 DNER TBPL1 ROPN1 ATP2B4 SETMAR GTF2E2 NR1D2 STC1 ACKR3 METTL18 TSPAN12 LPAR3 AIRIM
RELL1 LPCAT1 TTI1 COL5A1 SOX9 GUCY2F PTGR1 FKBP4 GALNT2 DENND2D CDYL2 GATA5 SLC38A1 MPG TCAF2 LGALS3BP SLC35F2 TNFAIP8L2-SCNM1 LRATD2 DLX3 GPR75-ASB3 NFXL1 LHX1 MCOLN2 MAN2A1
PRKCE GGCT JAM2 ARHGEF6 SLC6A6 AMIGO2 C15orf61 ECM1 SEC23A RTL10 KYNU FOLR2 SRI BCAR3 RHBDL3 HTATSF1 GNB4

Gene list: GSE152246 0 V 1 DIHYDROTESTOSTERONE HUMAN
Study: GSE152246
